Organism: Homo sapiens
Source: Harmonizome dataset LINCS L1000 CMAP Signatures of Differentially Expressed Genes for Small Molecules
Set type: small molecule perturbation
Association: gene-small molecule associations by differential expression of gene following small molecule perturbation
Measurement: gene expression by L1000 assay

Increased expression (29):
1060P11.3 ABHD4 BAG3 C1orf115 CACYBP CDKN1A CHI3L2 CHORDC1 CLU CXCL14 DNAJA1 DNAJB1 DNAJB4 FAS GCLM HERPUD1 HMOX1 HSPA1A HSPA6 HSPD1 HSPE1 HSPH1 HTATIP2 ME1 MLLT11
NELL2 SLC7A11 SQSTM1 ZW10

Decreased expression (19):
- ALDH1A3 (aldehyde dehydrogenase 1 family member A3)
- CAV1 (caveolin 1)
- CCN1 (cellular communication network factor 1)
- CCND1 (cyclin D1)
- CEACAM6 (CEA cell adhesion molecule 6)
- DUOX2 (dual oxidase 2)
- HPGD (15-hydroxyprostaglandin dehydrogenase)
- IGFBP3 (insulin like growth factor binding protein 3)
- IGFBP7 (insulin like growth factor binding protein 7)
- KRT23 (keratin 23)
- LUM (lumican)
- NKG7 (natural killer cell granule protein 7)
- PLN (phospholamban)
- PRSS23 (serine protease 23)
- RGS13 (regulator of G protein signaling 13)
- SEMA3C (semaphorin 3C)
- SLC38A10 (solute carrier family 38 member 10)
- TLE1 (TLE family member 1, transcriptional corepressor)
- TYRP1 (tyrosinase related protein 1)

Set: BRD-K31238592_-666_A375_6.0_h_10.0_um
